Gene set: CPC002 HCC515 6H-bulleyaconitine a-10.0
Species: Homo sapiens
Database: Enrichr library LINCS L1000 Chem Pert
Set type: genes differentially expressed after treatment with a drug or compound
Resource: https://clue.io/

Up-regulated or higher (50):
MAP2K2 PRKG1 KCNH6 BMP8B C6orf62 KRT31 DYRK1B GORASP2 NCR3 ARMCX6 HES1 ARL2BP ATP6V0A1 MT1G NBR1 HLA-DRA APMAP ACTG1 IFNAR1 ACTB CD3G EDA NRF1 IKZF1 BMP3
GUF1 APLNR ECD HOXA2 NPM1 ACKR4 BLK NPY MTMR7 CCR9 CIAPIN1 CD200 COCH DCTD ARHGAP25 CD4 MEIS3P1 CHCHD7 LMX1B AFF1 BTF3P11 HESX1 ATAD2 TMEM230 BLOC1S1

Down-regulated or lower (60):
ZNHIT3, PSMC6, REEP4, CTSE, MPZL1, VAT1, CDK1, ABCF2, EVL, C2, COG7, MIA2, ZNF79, DPF2, KEAP1, CHL1, DDX43, FBLN1, SOX11, NPEPL1, COL4A3, RFC2, PKLR, ENSA, EI24,
ILK, CDHR1, WASHC3, CEP97, SYT1, DTX2, AURKA, FAT2, ITGB3BP, GYPB, JADE2, ZNHIT2, CCHCR1, HDGFL3, SLC19A4P, RREB1, C3, ZNF787, ZNF783, TBPL1, NTRK2, HGD, PLSCR1, KIF14, RAI14,
CLU, HLTF, ZSCAN12, SMC4, XPNPEP1, CEP68, ZNHIT6, KCNMA1, ACO2, DPYD
